Organism: Homo sapiens
Source: Enrichr library LINCS L1000 Chem Pert Consensus Sigs
Set type: genes differentially expressed after treatment with a drug or compound
Resource: https://maayanlab.cloud/sigcom-lincs/#/Download

Up-regulated or higher (246):
ABCB1, ADD3, ADH1B, ADIPOQ, AGTR1, AMACR, AMMECR1, ANGPTL2, ANK2, ANO1, ARAP2, AREG, ARMCX2, ASRGL1, ATP1B3, ATP5F1E, ATP5ME, ATP8A1, AURKA, AUTS2, BEX4, BHLHE41, BMP7, BOP1, BUB3,
CALB1, CAST, CBFB, CCDC51, CCDC69, CCL4, CCL5, CD36, CD8A, CD9, CDC42EP3, CDC45, CDC7, CDK17, CDKN1B, CEACAM5, CHD7, CHEK1, CHGB, CHRDL1, CHRM3, CLDN3, CLGN, CLIC5, CNIH3,
COG2, COX7B, CPE, CRYAB, CTSC, CXCL12, CXCL14, DACH1, DHDDS, DHRS11, DKK3, DPYSL3, DUSP7, E2F3, EGR3, EHF, ENPP4, EPCAM, EPS8L1, ERBB4, FABP4, FABP5, FEN1, FGF1, FHL1,
FKBP11, FMO1, FMO2, FOLR1, G0S2, GAL, GALNT11, GALNT3, GCH1, GGH, GINS1, GNAL, GNAS, GRAMD2B, GREM1, GRIA2, GUCY1A1, GUCY1B1, GYG1, HAT1, HEY2, HOPX, HTATIP2, ID4, IFI16,
IFRD2, IL20RA, INPP5A, KCNJ16, KL, KLHL2, KLK10, KLK7, KLRK1, KRT23, LAMP5, LDHB, LEPROT, LPL, LRIG1, LRP2, LSM3, LSM6, LUM, MAB21L2, MAGEA3, MAGEA6, MAP7, MAT2B, MBP,
MCM4, MCOLN1, MECOM, MEIS1, MEIS2, MIS18A, MRPL15, MRPS16, MSLN, MUC16, MYB, MYBPC1, MYCBP, MYH11, NELFCD, NFIB, NPR1, NPR3, NPY, NPY1R, NTRK2, OGFOD1, OXTR, PAK1IP1, PAM,
PARP2, PCP4, PDCD4, PDE8B, PDLIM3, PDZK1, PDZRN3, PIP4K2A, PLAT, PLCB4, PLIN1, PLIN2, PLN, PLTP, PNMA8A, POP5, POSTN, PPP1R13B, PPP1R16B, PPP2R5C, PRELID3B, PRKACB, PRKAR2B, PRR7, PSMB10,
PTGIS, PTN, PTPRC, PTPRN2, PURA, PXMP2, RAD51, RBM34, RBM38, RBP1, RCAN1, RCN1, RCN2, RFC5, RGS4, RGS5, RHOBTB1, RRP8, RRS1, S100A2, S100A6, SAMM50, SCG2, SCGB2A1, SCGB2A2,
SEC62, SETD6, SFRP1, SLC17A3, SLC26A2, SLC29A2, SLC4A4, SLIRP, SMAD3, SMURF2, SNTB2, SORBS1, SORT1, SPARC, SPON1, SPRR1B, ST6GALNAC5, SUCLG2, SUV39H1, TAC1, TACSTD2, TBC1D16, TCF4, TCTN1, TES,
TESC, TFPI2, TGFBR3, THBS1, TIMM9, TLR4, TMEM47, TMPRSS3, TNIK, TPBG, TPRKB, TRPS1, TSLIG3A, UPK1B, UQCRQ, VIM, VRK1, WT1, XPNPEP1, ZBTB18, ZSCAN16

Down-regulated or lower (244):
AKR1C1, RGCC, PLOD2, SLC39A14, CDKN1A, SOX9, SHB, GABARAPL1, FCGRT, SERPINA1, SERPINF1, ABCG2, ASNS, FAM13A, CAMK2N1, SERPINE2, ALDH3A1, GPX2, OXA1L, LYZ, TFPI, NRCAM, PMM2, COL6A3, FBLN2,
UGDH, ITPR3, ANPEP, MKNK1, FN1, NLRP2, ETNK1, CLEC5A, CALCOCO2, COL1A2, MAP2K5, DDIT4, CIAO3, CD44, SYBU, RNASET2, ENO2, LTBP3, LTBP2, IL1R2, MUC5B, MYO10, C4BPA, GRN, KMO,
EFNA1, PON3, PRAME, HSPA6, EEIG1, OS9, DUSP5, LOXL2, UST, ABCC2, CTSH, RAD23B, PPP1R15A, TRH, HMOX1, FGG, MAFB, TOX3, PMP22, AKR1C3, DSE, CCNB1, PSMD3, S100P, PSAP,
FTH1, NPIPA1, CXCL8, CES1, VCP, SLC75A1, CNPY3, TXNRD1, ME1, JUNB, CHI3L2, BTG1, CSRP1, CTH, ISLR, PSAT1, FBN2, SRC, BNIP3, SSBP2, S100A9, MOXD1, KRT15, P4HA2, GPI,
FGB, GLRX, SERPINH1, ABCC1, CD14, FZD2, COXFA4L2, CLDN5, CAV2, ADGRG2, ATF4, CD55, DNAJB2, JUN, HSPA4L, IRS2, RPS4Y1, SQSTM1, HSPH1, BAG3, CTSL, GPRC5A, HMGCS1, GRB14, COL5A2,
SERTAD2, FOXD1, HERPUD1, ABCC3, WNT5A, IGFBP1, MTUS1, IFRD1, GCLC, BLNK, PLXND1, DEPP1, PHGDH, GDF15, TENM1, NR0B1, PTK7, ACOX2, AKR1B10, SERPINB1, G6PD, STAP1, EMP2, TRIB3, CALR,
DDIT3, GSDMB, ITIH3, FGA, POPDC3, CNOT4, NELL2, ZNF586, TRIM16, STEAP3, TGM2, GCLM, SIK1, MYO1B, ARHGEF2, PKM, AKR1C2, SELENBP1, SULT1A2, NRP1, KYNU, COL7A1, FOXA2, SULT1A1, GLUL,
CALM3, COL9A3, NT5E, SH3BP4, ABCB6, NUPR1, IRS1, CLTC, RUNX1, ELAVL4, SLC7A11, NQO1, CAPNS1, SLC2A3, ASGR2, OPN3, HSPA5, DNAJB9, SNCAIP, ADM, SLC7A5, DLK1, ANKRD10, GABRE, PGD,
ALDH1A1, FCGBP, SAT1, HLA-DMB, CSTA, EFEMP1, BASP1, NDRG1, DHRS3, SYT17, ABHD4, TGFBR2, SLC3A2, MNDA, DNAJB1, KRT81, PXN, JARID2, ST6GAL1, LARP6, MET, HAMP, LTBP1, GCNT3, IGFBP6,
CCL20, VEGFA, AHR, LHFPL2, SCGB1A1, FXYD5, TMEM14A, COL2A1, LASP1, JUP, DNAJA1, TGFBI, NAMPT, ASGR1, TBX3, MCL1, NINJ1, TOP2A, SOD2

Gene list: TUL-XX025TFA
